Organism: Homo sapiens
Source: Harmonizome dataset Carcinogenome Chemical Perturbation Carcinogenicity Signatures
Set type: small molecule perturbation
Association: gene-small molecule perturbation associations by differential expression of gene following small molecule perturbation
Measurement: gene expression by L1000 assay

Increased expression (14):
UBQLN2, ADGRE5, PTGS2, GPER1, CNRIP1, MXD1, NFATC3, WIF1, PLS1, EPHA2, EMP3, ZNF143, WAPL, CASQ2

Decreased expression (46):
MSMO1, HSPA8, TIMM9, PCCB, NUP85, HOXA5, HMG20B, RPS6KA1, MRPL58, MRPS7, SGK1, TMEM94, FPGS, KCTD2, WASHC4, CDR2L, LLGL2, GGA3, CD81, ACAA1, SUMO4, NAT9, ATF5, NGRN, RTRAF,
ARMC7, ATP5PD, CNIH1, TRIM68, GORASP1, MRPL49, PIGH, HS2ST1, ZNF26, AP5M1, FDXR, GLDC, CD82, LOC124907090, UQCRH, ZMAT3, SSR3, HOXB5, ACYP2, BLVRB, SASH3

Gene list: CRCGN017_MCF10A.WT.HP_24H:B17
flutamide 33.33 um perturbation at 24 h in MCF10A.WT.HP (Carcinogenome)
